# Azaperone

Organism: Homo sapiens
Source: Enrichr library LINCS L1000 Chem Pert Consensus Sigs
Set type: genes differentially expressed after treatment with a drug or compound
Resource: https://maayanlab.cloud/sigcom-lincs/#/Download

Up-regulated or higher (247):
ADCY1, ADD3, AFP, AGTR1, AHSG, ALB, AMIGO2, ANP32E, AP2A2, APBB2, APOH, AQP3, ARG2, ARL4A, ASRGL1, ATF5, ATG3, ATP1B3, ATP5F1E, AUTS2, BCLAF1, BGN, CAMK2N1, CAST, CCT6A,
CD200, CEACAM1, CEACAM5, CEMIP, CERS2, CFI, CHMP4A, CKB, CKS2, CLC, CLEC11A, COBL, COCH, COL3A1, COLEC11, CP, CRYM, CTDSPL, CX3CL1, CXADR, CYP2A6, CYTIP, DACH1, DDX21, DENND1B,
DEPTOR, DHCR24, DLK1, DNAJA1, DNAJC12, DNALI1, DNASE1L3, DPY19L1, DUSP4, DUSP5, E2F5, EHD3, EIF1AX, EIF2S3, EPCAM, EPN2, ESPL1, ESR1, EXOSC4, EXPH5, FAM120A, FBXO21, FDXR, FGB, FGF9,
FGFR2, FGG, FRZB, FXR1, GATA2, GLB1L2, GLS2, GNAI1, GNAS, GPR37, GREB1, GRIA2, GRINA, GSTA1, GUCY1A1, GUCY1B1, HACD2, HBD, HGF, HMGN3, HNRNPA2B1, HNRNPH1, HNRNPU, HS2ST1, HSP90B1,
HSPA5, HSPA8, IFITM1, IFITM2, IGFBP1, IGFBP5, IL13RA2, IL6ST, INSR, ISOC1, ITGA4, ITM2A, KAZN, KLK6, KPNA2, KRT13, KRT15, KRT18, KYNU, LAMP5, LAPTM4B, LEF1, LUM, LY6E, LYZ,
MAF, MAGEA12, MAGEA3, MAGEA6, MAN1C1, MAP7, MOXD1, MPO, MRPS2, MUC16, MXRA7, MYB, MYO1D, NASP, NCALD, NCK2, NPTX2, NPY1R, NRXN2, OAT, P3H2, PABPC3, PAEP, PCOLCE, PCP4,
PCSK6, PEG10, PEG3, PERP, PHLDA1, PKP4, PLAAT3, PLCL1, PLIN2, PLPPR1, PNN, PON2, PPM1H, PPP1R3C, PRG2, PRKAR1A, PSAT1, PTGS2, PUF60, QPCT, QPRT, RAD21, RAD23B, RAPGEF5, RBMX,
RBP1, REXO2, RHCG, RHOBTB3, RNF144A, RNF43, RRS1, S100A10, S100A8, SCGB1D2, SCGB2A1, SCRN1, SCUBE2, SELENOP, SEMA4C, SEMA5A, SERINC5, SERPINA5, SERPINB9, SERPINE2, SET, SFPQ, SIK1, SIRT3, SLC27A2,
SLC35E2B, SLC39A4, SLC47A1, SLCO1B3, SMC1A, SORBS2, SPAG16, SPRR1B, SPRR3, SQLE, ST6GAL1, STAR, STC2, STEAP1, SULF1, SUZ12, SYT1, TATDN2, TDO2, TES, TF, TFPI2, TFRC, THY1, TM4SF1,
TMCC1, TNFRSF21, TPD52L1, TPPP3, TRAM1, TRIM2, TRPS1, TSPAN13, TUBB6, TYMS, UBE3C, UBQLN2, UGT8, UQCRB, VSNL1, WFDC1, WNK1, WT1, XPOT, YWHAB, ZBED2, ZDHHC11

Down-regulated or lower (243):
EMP1, ST3GAL5, SFRP4, TSPO, RHOC, FGR, GPX3, FAM107A, RAB11FIP1, MAMLD1, IGFBP6, THBS4, DACT1, ABCC3, ADIPOQ, GALNT12, LPL, CCR1, SYNM, BTNL8, ABCA8, CSRP2, HMOX1, CCRL2, STX12,
RAB27A, OASL, CLDN5, PTH2R, OSBPL1A, CHEK2, LPAR6, LYST, TPSB2, AQP9, LIPF, CBR3, PSAP, VWF, PARP12, POSTN, TRIO, THBD, MGAM, TCN1, TIMP3, MGP, CGRRF1, LY86, SLC75A1,
IKZF1, XAF1, CST3, LGALS4, TKT, TMEM100, NR3C1, REG1A, COG5, RPA3, ADIRF, GNB2, DUSP6, FGGY, PCSK2, OAS2, CRELD2, SCO2, RSAD2, MFAP5, QKI, LTBP2, CTNND1, ACOT9, TXNRD1,
NQO1, KDM5D, DDX60, REG3A, CX3CR1, CHIC2, RRAS, DHDDS, AKR1C2, IFIT3, ISG15, SYT11, SST, MAFB, DDX3Y, MX2, G6PD, EFEMP1, FERMT2, BTG2, TKTL1, KCTD12, GINS4, IFIT1, SLC4A4,
TIAM1, IRS2, FABP4, COMP, TNIP1, JMJD1C, CYB5A, SFRP1, MCUR1, TFF2, CFD, BMP2, DLD, PAK1, CDK14, OAS1, CA4, SLC26A3, OGFRL1, ASAP2, ALDH3B2, ID3, SPINK1, FLNA, TGFBR2,
ADO, GRK5, RABAC1, RPA1, ACKR3, TPSAB1, HGS, IFI44, CD52, PIP, NAMPT, GBP2, IGF2BP3, MAOA, SRPX, CES1, MCTP1, DHRS2, RCBTB2, GFPT2, PLD3, DCXR, GKN1, SRI, NAPA,
ZNF185, ZEB1, TLR4, APOBEC3A, FCGRT, PTGER4, IFI6, GPC3, IFI44L, F8, TCEA2, MYBPC1, GRN, IFRD2, SLC27A3, FABP7, ANXA10, ARHGEF10, AKR1C3, CD93, EFNB2, ARAP3, ITGB1BP1, PLIN1, FXYD3,
KCNJ15, MX1, ADH1B, HMG20B, TNFAIP2, HAT1, CD36, MAPKAPK5, GADD45B, ATP6V0D1, BACH1, LAMA4, FABP5, FSD1, AKR1B10, MYH11, KLF9, PGC, NRBF2, GLA, MBOAT7, PDGFRL, PPP2R3C, SHOX2, CCN5,
CDC37, DEPP1, PDLIM1, IL1RN, ACKR1, F2RL1, CYBB, CHRDL1, LGALS3BP, RAMP1, OSER1, WASHC4, TNC, RGS4, AKR1C1, CD86, AP1S2, HTRA1, AP2S1, FIS1, PLVAP, ANXA5, TMEM164, IFIT2, ACO2,
FHL1, CYP1B1, PACSIN2, GUSB, AHNAK2, AKR1B1, SCG5, SPARCL1, TNKS, MT1E, RP2, UCHL1, ACTG2, ALDH1A3, RPS4Y1, EIF1AY, HERC5, KDM3A
